Gene set: CA-70-EK39_0.1uM
Species: Homo sapiens
Database: Harmonizome dataset NIBR DRUG-seq U2OS MoA Box Gene Expression Profiles
Description: Dose=0.1uM, 4-(4-(5,5-Dimethyl-4,5-dihydrothiazol-2-yl)piperazin-1-yl)-6-(2,2,2-trifluoroethyl)thieno[2,3-d]pyrimidine, Inhibitor of MEN1 (Menin);MEN1 inhibitor targeting MEN1 (Novartis, 72201086)
Link: https://pubchem.ncbi.nlm.nih.gov/compound/72201086
Set type: drug perturbation
Association: gene-drug perturbation associations by differential expression of gene following drug perturbation
Measurement: gene expression by RNA-seq

Decreased expression (2):
TNFAIP8L2-SCNM1, MRPL37
